Gene list: CPC002 HCC515 6H-t 0901317-10.0
Species: Homo sapiens
Database: Enrichr library LINCS L1000 Chem Pert
Set type: genes differentially expressed after treatment with a drug or compound
Resource: https://clue.io/

Up-regulated or higher (35):
- ABCA4 (ATP binding cassette subfamily A member 4)
- ADCY2 (adenylate cyclase 2)
- AHR (aryl hydrocarbon receptor)
- APMAP (adipocyte plasma membrane associated protein)
- ARHGAP28 (Rho GTPase activating protein 28)
- ARHGEF10 (Rho guanine nucleotide exchange factor 10)
- ATP11B (ATPase phospholipid transporting 11B (putative))
- ATP6V0A1 (ATPase H+ transporting V0 subunit a1)
- CAD (carbamoyl-phosphate synthetase 2, aspartate transcarbamylase, and dihydroorotase)
- CDC14B (cell division cycle 14B)
- CEP76 (centrosomal protein 76)
- CHRNA2 (cholinergic receptor nicotinic alpha 2 subunit)
- CLN5 (CLN5 lysosomal BMP synthase)
- CPD (carboxypeptidase D)
- CTRB2 (chymotrypsinogen B2)
- DENND3 (DENN domain containing 3)
- ECD (ecdysoneless cell cycle regulator)
- ENPP1 (ectonucleotide pyrophosphatase/phosphodiesterase 1)
- FABP3 (fatty acid binding protein 3)
- FAM131B (family with sequence similarity 131 member B)
- FBXO7 (F-box protein 7)
- FOXM1 (forkhead box M1)
- HHLA1 (HHLA1 neighbor of OC90)
- HLA-DRA (major histocompatibility complex, class II, DR alpha)
- IGF1R (insulin like growth factor 1 receptor)
- IRF5 (interferon regulatory factor 5)
- KCNK5 (potassium two pore domain channel subfamily K member 5)
- KDM4A (lysine demethylase 4A)
- LAGE3 (L antigen family member 3)
- PHKA1 (phosphorylase kinase regulatory subunit alpha 1)
- RRP1B (ribosomal RNA processing 1B)
- RTN3 (reticulon 3)
- TMEM230 (transmembrane protein 230)
- TXNRD1 (thioredoxin reductase 1)
- USP15 (ubiquitin specific peptidase 15)

Down-regulated or lower (33):
NEU2 PMS2P3 CACNA1I ADRB3 DOCK6 NOX1 DPF2 AP1M2 BABAM2 FBXO38 ERG ASMTL-AS1 HCG4B KDM3A CIB2 PRAF2 LYRM1 BAHD1 HLA-DRA CACNB1 BLOC1S1 CDK16 CREBZF WDR26 ATAD2
CDH10 ATG3 GOLPH3 ATF4 HESX1 BUB1 CLPP GCFC2
